Tanomastat
Homo sapiens, Enrichr library Proteomics Drug Atlas 2023

Set type: proteins whose abundance changes after treatment with a compound
Resource: https://www.nature.com/articles/s41587-022-01539-0

Up-regulated or higher (145):
ALPK3 ANKRD10 ANKS6 ANXA1 AP1S1 ARID5B BET1 BOLA1 CCDC158 CCNG1 CCT2 CCT3 CCT5 CD44 CELSR3 CEMIP CFAP58 CIB1 CIC COA5 CRADD CRELD1 CSNK1G3 DST EIF2B4
EIF5A ELAVL1 FAM3C FAM53C FKTN FOXJ3 GFER GFOD1 GNPTG GRTP1 GXYLT1 H1-2 H2AZ1 H4C1 HM13 HMGA1 HMGN1 HNRNPA1 HNRNPC ICOSLG JPT1 KANK3 KDM4D KIZ LDHA
LYRM1 MARK2 MAST3 MCOLN2 MDH2 MIEF1 MLF1 MRC2 MRPL42 MSL3 MT1X MYH13 NCOA1 NRP1 ODC1 PDE2A PHLDA3 PHYH PKM PLA2G6 PLD6 PLEKHA8 PMF1 POC1B PPIA
PPTC7 PRDM15 PRMT6 PTPRD RAD54L REV1 REV3L RPL10A RPL11 RPL13 RPL17 RPL18 RPL18A RPL21 RPL24 RPL27A RPL28 RPL29 RPL30 RPL31 RPL34 RPL37 RPL5 RPL6 RPL7
RPL8 RPL9 RPS14 RPS19 RPS23 RPS26 RPS3A RSPRY1 S100A2 S100A6 SASH1 SAXO6 SERBP1 SH3GL1 SLC25A44 SLC25A5 SLC25A52 SLC27A3 SLC6A6 SMPD1 SNRPG SP100 SSNA1 STMN2 SUMO3
TACSTD2 TFR2 TIGD5 TMEM179B TMEM184C TNNI3 TRAK2 TSLIG3C TTC8 TTLL5 TUBB1 TUBB3 UBXN2A USB1 XTBD1 YWHAZ ZNF2 ZNF337 ZNF536 ZNF92

Down-regulated or lower (143):
- ABITRAM (actin binding transcription modulator)
- STK40 (serine/threonine kinase 40)
- APOB (apolipoprotein B)
- TMC4 (transmembrane channel like 4)
- VPS54 (VPS54 subunit of GARP complex)
- ADGRL1 (adhesion G protein-coupled receptor L1)
- RASGRP2 (RAS guanyl releasing protein 2)
- TECPR1 (tectonin beta-propeller repeat containing 1)
- CDK18 (cyclin dependent kinase 18)
- ZNF814 (zinc finger protein 814)
- KDM8 (lysine demethylase 8 (putative))
- F8 (coagulation factor VIII)
- ASB13 (ankyrin repeat and SOCS box containing 13)
- FRMPD1 (FERM and PDZ domain containing 1)
- ARHGDIB (Rho GDP dissociation inhibitor beta)
- F13A1 (coagulation factor XIII A chain)
- H1-0 (H1.0 linker histone)
- DNM1 (dynamin 1)
- SLC67A1 (solute carrier family 67 member 1)
- TMOD2 (tropomodulin 2)
- ANKRD2 (ankyrin repeat domain 2)
- DPP4 (dipeptidyl peptidase 4)
- NDUFB8 (NADH:ubiquinone oxidoreductase subunit B8)
- KDELR1 (KDEL endoplasmic reticulum protein retention receptor 1)
- TSPAN4 (tetraspanin 4)
- CRCP (CGRP receptor component)
- SNRNP35 (small nuclear ribonucleoprotein U11/U12 subunit 35)
- TNK2 (tyrosine kinase non receptor 2)
- RNF166 (ring finger protein 166)
- MYH2 (myosin heavy chain 2)
- RIOX1 (ribosomal oxygenase 1)
- PPP1R11 (protein phosphatase 1 regulatory inhibitor subunit 11)
- TUBAL3 (tubulin alpha like 3)
- AREL1 (apoptosis resistant E3 ubiquitin protein ligase 1)
- CREB3L2 (cAMP responsive element binding protein 3 like 2)
- ZNF618 (zinc finger protein 618)
- VAV1 (vav guanine nucleotide exchange factor 1)
- MTRF1L (mitochondrial translation release factor 1 like)
- XPA (XPA, DNA damage recognition and repair factor)
- ANTXR2 (ANTXR cell adhesion molecule 2)
- CEBPA (CCAAT enhancer binding protein alpha)
- MBOAT2 (membrane bound glycerophospholipid O-acyltransferase 2)
- PLEKHA4 (pleckstrin homology domain containing A4)
- HSD11B2 (hydroxysteroid 11-beta dehydrogenase 2)
- MYZAP (myocardial zonula adherens protein)
- FTL (ferritin light chain)
- FKBPL (FKBP prolyl isomerase like)
- HBA1 (hemoglobin subunit alpha 1)
- SLC29A2 (solute carrier family 29 member 2)
- TMEM260 (transmembrane protein 260)
- TLCD4 (TLC domain containing 4)
- TNNI3K (TNNI3 interacting kinase)
- RGPD2 (RANBP2 like and GRIP domain containing 2)
- UBAP1 (ubiquitin associated protein 1)
- MFSD8 (major facilitator superfamily domain containing 8)
- TOR1AIP2 (torsin 1A interacting protein 2)
- ZNF22 (zinc finger protein 22)
- PAH (phenylalanine hydroxylase)
- TSPAN33 (tetraspanin 33)
- TFAP2E (transcription factor AP-2 epsilon)
- CYP1A1 (cytochrome P450 family 1 subfamily A member 1)
- CRIM1 (cysteine rich transmembrane BMP regulator 1)
- SEMA3B (semaphorin 3B)
- PHETA1 (PH domain containing endocytic trafficking adaptor 1)
- HSPA8 (heat shock protein family A (Hsp70) member 8)
- BMPR1B (bone morphogenetic protein receptor type 1B)
- ATF6B (activating transcription factor 6 beta)
- KLHL23 (kelch like family member 23)
- YIPF1 (Yip1 domain family member 1)
- EEF1AKMT4-ECE2 (EEF1AKMT4-ECE2 readthrough)
- TOB2 (transducer of ERBB2, 2)
- TMEM97 (transmembrane protein 97)
- TVP23C (trans-golgi network vesicle protein 23 homolog C)
- NBR1 (NBR1 autophagy cargo receptor)
- YBX3 (Y-box binding protein 3)
- LRFN4 (leucine rich repeat and fibronectin type III domain containing 4)
- SYBU (syntabulin)
- ATP6V0C (ATPase H+ transporting V0 subunit c)
- SIGIRR (single Ig and TIR domain containing)
- LRP12 (LDL receptor related protein 12)
- CRYM (crystallin mu)
- TNFRSF1A (TNF receptor superfamily member 1A)
- CBR1 (carbonyl reductase 1)
- GABPB2 (GA binding protein transcription factor subunit beta 2)
- MYH15 (myosin heavy chain 15)
- RAP1B (RAP1B, member of RAS oncogene family)
- FAM234A (family with sequence similarity 234 member A)
- SLC37A1 (solute carrier family 37 member 1)
- CLIC6 (CLIC family member 6)
- CGNL1 (cingulin like 1)
- RFX7 (regulatory factor X7)
- GJC1 (gap junction protein gamma 1)
- DHRS3 (dehydrogenase/reductase 3)
- ZFAND2A (zinc finger AN1-type containing 2A)
- NOS1AP (nitric oxide synthase 1 adaptor protein)
- RINL (Ras and Rab interactor like)
- TMEM41B (transmembrane protein 41B)
- GGACT (gamma-glutamylamine cyclotransferase)
- TRIM39 (tripartite motif containing 39)
- H3C1 (H3 clustered histone 1)
- BCL7B (BAF chromatin remodeling complex subunit BCL7B)
- ATP8B3 (ATPase phospholipid transporting 8B3)
- AZGP1 (alpha-2-glycoprotein 1, zinc-binding)
- POLH (DNA polymerase eta)
- ARL13B (ARF like GTPase 13B)
- CCDC66 (coiled-coil domain containing 66)
- FBXL2 (F-box and leucine rich repeat protein 2)
- RABEP2 (rabaptin, RAB GTPase binding effector protein 2)
- KLHL2 (kelch like family member 2)
- NRIP1 (nuclear receptor interacting protein 1)
- ZNF623 (zinc finger protein 623)
- FN1 (fibronectin 1)
- LTBR (lymphotoxin beta receptor)
- CYP27B1 (cytochrome P450 family 27 subfamily B member 1)
- GPRC5A (G protein-coupled receptor class C group 5 member A)
- MATR3 (matrin 3)
- TWSG1 (twisted gastrulation BMP signaling modulator 1)
- NKD2 (NKD inhibitor of Wnt signaling pathway 2)
- RMDN2 (regulator of microtubule dynamics 2)
- PAQR7 (progestin and adipoQ receptor family member 7)
- SLC35A5 (solute carrier family 35 member A5)
- TMEM39B (transmembrane protein 39B)
- SELENOI (selenoprotein I)
- ZNF341 (zinc finger protein 341)
- TINAGL1 (tubulointerstitial nephritis antigen like 1)
- PLEKHB2 (pleckstrin homology domain containing B2)
- IGFBP6 (insulin like growth factor binding protein 6)
- LTBP3 (latent transforming growth factor beta binding protein 3)
- VSIR (V-set immunoregulatory receptor)
- PROS1 (protein S)
- SIDT2 (SID1 transmembrane family member 2)
- ACSL6 (acyl-CoA synthetase long chain family member 6)
- ZG16B (zymogen granule protein 16B)
- CCDC112 (coiled-coil domain containing 112)
- NFATC3 (nuclear factor of activated T cells 3)
- SERPINB8 (serpin family B member 8)
- SGTB (small glutamine rich tetratricopeptide repeat co-chaperone beta)
- HAL (histidine ammonia-lyase)
- EPHA4 (EPH receptor A4)
- SGSM3 (small G protein signaling modulator 3)
- DNAJB9 (DnaJ heat shock protein family (Hsp40) member B9)
- PXMP4 (peroxisomal membrane protein 4)
- FBXO44 (F-box protein 44)
